Gene set: amiloride-1470
Species: Homo sapiens
Database: Enrichr library Old CMAP
Set type: genes differentially expressed after treatment with a drug or compound
Resource: http://www.broadinstitute.org/cmap/

Up-regulated or higher (100):
- ACKR5 (atypical chemokine receptor 5)
- ACP3 (acid phosphatase 3)
- ADCY7 (adenylate cyclase 7)
- ADORA1 (adenosine A1 receptor)
- AKT3 (AKT serine/threonine kinase 3)
- ANGPTL2 (angiopoietin like 2)
- ANP32A-IT1 (ANP32A intronic transcript 1)
- APLP1 (amyloid beta precursor like protein 1)
- ARC (activity regulated cytoskeleton associated protein)
- ATP7A (ATPase copper transporting alpha)
- ATRX (ATRX chromatin remodeler)
- B3GNT3 (UDP-GlcNAc:betaGal beta-1,3-N-acetylglucosaminyltransferase 3)
- BLTP1 (bridge-like lipid transfer protein family member 1)
- CAMK2B (calcium/calmodulin dependent protein kinase II beta)
- CD53 (CD53 molecule)
- CD82 (CD82 molecule)
- CDC42BPA (CDC42 binding protein kinase alpha)
- CGA (glycoprotein hormones, alpha polypeptide)
- CHST8 (carbohydrate sulfotransferase 8)
- CLBA1 (clathrin binding box of aftiphilin containing 1)
- CSNK1G1 (casein kinase 1 gamma 1)
- DACH1 (dachshund family transcription factor 1)
- DAPK3 (death associated protein kinase 3)
- DDR1-DT (DDR1 divergent transcript)
- DGCR5 (DiGeorge syndrome critical region gene 5)
- DGKE (diacylglycerol kinase epsilon)
- DPF3 (double PHD fingers 3)
- DUSP10 (dual specificity phosphatase 10)
- EXD3 (exonuclease 3'-5' domain containing 3)
- FAAH (fatty acid amide hydrolase)
- FBXO9 (F-box protein 9)
- FGFR1 (fibroblast growth factor receptor 1)
- GATM (glycine amidinotransferase)
- GK (glycerol kinase)
- GLYR1 (glyoxylate reductase 1 homolog)
- GNG11 (G protein subunit gamma 11)
- GPC3 (glypican 3)
- GSK3A (glycogen synthase kinase 3 alpha)
- H3C11 (H3 clustered histone 11)
- HDAC5 (histone deacetylase 5)
- HFE (homeostatic iron regulator)
- IDS (iduronate 2-sulfatase)
- IKBKB (inhibitor of nuclear factor kappa B kinase subunit beta)
- KLF2 (KLF transcription factor 2)
- LILRB3 (leukocyte immunoglobulin like receptor B3)
- MBTD1 (mbt domain containing 1)
- MID1 (midline 1)
- MR1 (major histocompatibility complex, class I-related)
- MTCL2 (microtubule crosslinking factor 2)
- MTNR1A (melatonin receptor 1A)
- MVB12B (multivesicular body subunit 12B)
- MYOZ3 (myozenin 3)
- NFAT5 (nuclear factor of activated T cells 5)
- NFATC1 (nuclear factor of activated T cells 1)
- NNAT (neuronatin)
- OAZ3 (ornithine decarboxylase antizyme 3)
- ODAD2 (outer dynein arm docking complex subunit 2)
- PARVA (parvin alpha)
- PCBP3 (poly(rC) binding protein 3)
- PDCD6 (programmed cell death 6)
- PGAP3 (post-GPI attachment to proteins phospholipase 3)
- PILRB (paired immunoglobin like type 2 receptor beta)
- PKD1L1-AS1 (PKD1L1 antisense RNA 1)
- PLK3 (polo like kinase 3)
- PLSCR1 (phospholipid scramblase 1)
- PML (PML nuclear body scaffold)
- PPP2R5B (protein phosphatase 2 regulatory subunit B'beta)
- PPP3R1 (protein phosphatase 3 regulatory subunit B, alpha)
- PRB1 (proline rich protein BstNI subfamily 1)
- PRRG4 (proline rich and Gla domain 4)
- PTCH1 (patched 1)
- PXN (paxillin)
- RBM34 (RNA binding motif protein 34)
- RELN (reelin)
- ROBO4 (roundabout guidance receptor 4)
- RPS14 (ribosomal protein S14)
- SGCB (sarcoglycan beta)
- SGSM2 (small G protein signaling modulator 2)
- SLC15A1 (solute carrier family 15 member 1)
- SLC24A1 (solute carrier family 24 member 1)
- SLC6A6 (solute carrier family 6 member 6)
- SPTBN1 (spectrin beta, non-erythrocytic 1)
- SPTLC2 (serine palmitoyltransferase long chain base subunit 2)
- TAOK2 (TAO kinase 2)
- TAP2 (transporter 2, ATP binding cassette subfamily B member)
- TASL (TLR adaptor interacting with endolysosomal SLC15A4)
- TENT5C (terminal nucleotidyltransferase 5C)
- TGFB2 (transforming growth factor beta 2)
- TH (tyrosine hydroxylase)
- TMF1 (TATA element modulatory factor 1)
- TRIM66 (tripartite motif containing 66)
- TRPV1 (transient receptor potential cation channel subfamily V member 1)
- USB1 (U6 snRNA biogenesis phosphodiesterase 1)
- VPS13D (vacuolar protein sorting 13 homolog D)
- WIPF1 (WAS/WASL interacting protein family member 1)
- ZFPL1 (zinc finger protein like 1)
- ZNF286A (zinc finger protein 286A)
- ZNF362 (zinc finger protein 362)
- ZNF384 (zinc finger protein 384)
- ZNF419 (zinc finger protein 419)

Down-regulated or lower (100):
TNFAIP1, VGF, TRMU, IPO8, ABHD17B, USP19, CLUHP3, ZNF442, R3HCC1L, ALOX12P2, EPHA2, FLJ22184, MRPL44, WFDC2, TRPC4AP, NPY5R, DSE, ZNF573, PRSS16, THRAP3, SPRYD7, ACADS, ZXDC, MAD1L1, ANKFY1,
TAF15, FPGS, TMEM134, SNAI2, SP1, GNG7, GMEB1, GTF3C5, PMCH, GPX2, DGAT1, MANBA, ERN1, SLC68A1, MBTPS2, DZANK1, GABRB2, STK16, LOC730101, ASTN2, SLC25A28, SLC25A21, BRAF, WDR76, IFT81,
CEP97, EDEM1, PCDHB3, PLAC8, PIK3R2, PDK1, VEGFB, H2AC17, TIMP2, ZNF767P, GNB1L, TRAPPC14, DAPP1, STARD3, SLC38A12, EAF2, ACTG2, RNF126P1, RAB3D, SULT2B1, SEMA4A, HSD17B11, HPS6, FGD1, MORC4,
RAC3, CTC1, IDI2-AS1, TAGLN, GOLGA8B, LIN7A, CAMTA2, PLA2G10, DNAJB2, TCTN2, ST6GALNAC2, UTP6, USP36, CHML, EEF2KMT, ACAD10, GAMT, RGS19, FBXW7, TMEM53, ELP3, SEC61A2, SQOR, LINC00339, PTK6
